# CPC008 PC3 24H-ncgc00165193-01-10.0

Organism: Homo sapiens
Source: Enrichr library LINCS L1000 Chem Pert
Set type: genes differentially expressed after treatment with a drug or compound
Resource: https://clue.io/

Up-regulated or higher (19):
KCNH6 MPZL1 PTMA TAF1A MFNG ABR ADAM23 COPS8 CALU IL16 KRT31 MAPKBP1 BIRC2 KCNK5 RFC5 DNMT1 ATP5F1D AQP1 ADAMTS7

Down-regulated or lower (11):
- SHC1 (SHC adaptor protein 1)
- GABRP (gamma-aminobutyric acid type A receptor subunit pi)
- LPGAT1 (lysophosphatidylglycerol acyltransferase 1)
- TRIM2 (tripartite motif containing 2)
- HAVCR1 (hepatitis A virus cellular receptor 1)
- BAHD1 (bromo adjacent homology domain containing 1)
- AKT1 (AKT serine/threonine kinase 1)
- AHSA1 (activator of HSP90 ATPase activity 1)
- INHBE (inhibin subunit beta E)
- DTNA (dystrobrevin alpha)
- AP3D1 (adaptor related protein complex 3 subunit delta 1)
